CPC009 PC3 24H-BRD-K89224880-10.0
Homo sapiens, Enrichr library LINCS L1000 Chem Pert

Set type: genes differentially expressed after treatment with a drug or compound
Resource: https://clue.io/

Up-regulated or higher (58):
CDHR1, CDH3, EP300, SYNGR3, INVS, ERLIN1, ASRGL1, DCAF10, SMC1A, C2orf68, HEBP1, PLXNA1, PTK2B, STX1A, ADCY2, ELAVL1, SHTN1, ARHGAP12, PMM2, LOC100508797, CD40, PKLR, LOXL1, AP3S2, MAIP1,
BNC2, DLEU2, ERG, APOE, RGS5, CYP2W1, HLF, NPC1, HLTF, PCCB, PHKB, NOX4, NTRK2, JUN, SNCA, ADH5, ANK1, ARID1A, DTL, FOXF1, SMNDC1, UBQLN2, COL8A2, AKR1C2, ATOSB,
GDI2, CBLL1, FOXJ2, ACAA2, DNMT3L, ALDOB, KIF2C, GRID2

Down-regulated or lower (71):
- ACSBG1 (acyl-CoA synthetase bubblegum family member 1)
- ADAM5 (ADAM metallopeptidase domain 5 (pseudogene))
- ADGRL4 (adhesion G protein-coupled receptor L4)
- ADK (adenosine kinase)
- AFM (afamin)
- AKR1C1 (aldo-keto reductase family 1 member C1)
- ALDH9A1 (aldehyde dehydrogenase 9 family member A1)
- ALDOA (aldolase, fructose-bisphosphate A)
- ALG6 (ALG6 alpha-1,3-glucosyltransferase)
- AMACR (alpha-methylacyl-CoA racemase)
- AMD1 (adenosylmethionine decarboxylase 1)
- ASMT (acetylserotonin O-methyltransferase)
- ATF1 (activating transcription factor 1)
- ATP6V0A2 (ATPase H+ transporting V0 subunit a2)
- ATRX (ATRX chromatin remodeler)
- AURKA (aurora kinase A)
- B4GALT4 (beta-1,4-galactosyltransferase 4)
- BBLN (bublin coiled coil protein)
- BHLHE40 (basic helix-loop-helix family member e40)
- BRF2 (BRF2 general transcription factor IIIB subunit)
- CACNB1 (calcium voltage-gated channel auxiliary subunit beta 1)
- CAPN3 (calpain 3)
- CAPN9 (calpain 9)
- CAPNS1 (calpain small subunit 1)
- CASP10 (caspase 10)
- CASQ2 (calsequestrin 2)
- CCND1 (cyclin D1)
- CD164 (CD164 molecule)
- CD55 (CD55 molecule (Cromer blood group))
- CDC14B (cell division cycle 14B)
- CDC16 (cell division cycle 16)
- CEP85 (centrosomal protein 85)
- CNOT4 (CCR4-NOT transcription complex subunit 4)
- CRYBB1 (crystallin beta B1)
- CTSE (cathepsin E)
- CTTN (cortactin)
- DCAF6 (DDB1 and CUL4 associated factor 6)
- DCUN1D4 (defective in cullin neddylation 1 domain containing 4)
- DFFB (DNA fragmentation factor subunit beta)
- DUSP3 (dual specificity phosphatase 3)
- DUSP7 (dual specificity phosphatase 7)
- EPM2AIP1 (EPM2A interacting protein 1)
- ERBB2 (erb-b2 receptor tyrosine kinase 2)
- FERMT2 (FERM domain containing kindlin 2)
- FZD1 (frizzled class receptor 1)
- GPR161 (G protein-coupled receptor 161)
- HFE (homeostatic iron regulator)
- HNRNPH3 (heterogeneous nuclear ribonucleoprotein H3)
- IDH3G (isocitrate dehydrogenase (NAD(+)) 3 non-catalytic subunit gamma)
- IGFALS (insulin like growth factor binding protein acid labile subunit)
- INHBE (inhibin subunit beta E)
- INTS3 (integrator complex subunit 3)
- IPO9 (importin 9)
- KRT31 (keratin 31)
- LSR (lipolysis stimulated lipoprotein receptor)
- NRP1 (neuropilin 1)
- NTRK2 (neurotrophic receptor tyrosine kinase 2)
- PAFAH1B3 (platelet activating factor acetylhydrolase 1b catalytic subunit 3)
- PSMG1 (proteasome assembly chaperone 1)
- RARB (retinoic acid receptor beta)
- RETREG2 (reticulophagy regulator family member 2)
- SEC63 (SEC63 protein translocation regulator)
- SPAG7 (sperm associated antigen 7)
- TRAPPC6A (trafficking protein particle complex subunit 6A)
- TRIM2 (tripartite motif containing 2)
- ZDHHC6 (zDHHC palmitoyltransferase 6)
- ZNF783 (zinc finger protein 783)
- ZNF79 (zinc finger protein 79)
- ZNHIT2 (zinc finger HIT-type containing 2)
- ZNHIT3 (zinc finger HIT-type containing 3)
- ZNHIT6 (zinc finger HIT-type containing 6)
